Set: IRAK2 knockdown 96h HEPG2
Species: Homo sapiens
Database: Enrichr library L1000 Kinase and GPCR Perturbations
Set type: genes differentially expressed after knockdown, knockout, mutation or overexpression of the named gene
Resource: https://clue.io/

Up-regulated or higher (300):
MYH15, GDNF, NLGN4X, ADAM22, CLCC1, NAV3, IRS4, DTNA, STAT5A, NXPE3, KIF25, NFATC1, CDK5RAP3, ADAM7, SYBU, HGD, PACC1, SCAMP3, CDC42EP1, SHCBP1L, GPR17, SLC39A4, DR1, ZKSCAN5, RPS24,
C6orf62, SPACA1, EXOG, FAM32A, PSMA6, PSG1, SNHG32, LUZP2, SLF2, FAM131A, OLIG2, PTEN, FGF23, LIAS, CFL1, TYK2, MUC7, NCF4, OCLM, ARHGEF40, EDDM3A, PHC3, SIL1, HS3ST3B1, BIN2,
POFUT2, NDST1, RANBP17, RSL24D1, ZEB2, FBXO46, HPS1, SLC49A3, MAP2K3, LY6G6E, SPTSSA, SIX2, CYP2C18, FEM1C, TAPT1, TRIM8, SLC15A1, MDM2, ALKBH1, PDLIM5, EIF3F, OTOF, NPY2R, BMP3, PER3,
MRPL4, TMX2, HBZ, ASIC2, PAPOLA, TRAPPC6A, ITPK1, ABCD3, HUS1, FLT3, PRKCE, IZUMO4, MCCC1, RBMXL2, ZNF224, ZIC4, TAF7L, ALB, ZNF343, REG3A, BRAP, ZNF384, NINJ1, PRPH2, GRP,
LENEP, RLBP1, PRKX, RBM10, SERP1, DCAF17, UCHL5, RPS23, AASS, MMACHC, IL36RN, WNT1, GP6, ATP5PO, ARHGEF26, SPIDR, RDH14, ZNRF4, HUWE1, TRIP11, TRMT1, PIGB, PABPC3, MRPL39, ABHD6,
INPP5B, NR2C2, RORB, URB1, RPAIN, MAN1B1, POLR2J, CD209, RTCA, DYM, AP4S1, HBQ1, EPPIN, NDUFV1, PCDHB1, SUGP1, CCL23, PROC, SH3BP4, PHLPP2, OR2B6, GPR88, RPL18, GATB, UGT2B15,
COASY, ZNF211, RGS7, EPB41L5, ID2B, SLC12A6, FBXO41, FCGR2A, GART, MTRF1, AP2A2, FPR2, OSGIN1, AP3S1, KLHL18, NOTCH2, PKNOX1, HFE, TMT1A, ZNF460, NMT2, RWDD3, HSD3B1, CCT6B, INSL3,
PRPSAP1, ZNF518A, RPS3A, PEX16, HAP1, RAB33B, NFKB2, RIGI, ERF, INHBA, SPATA31C2, MAP2, EPCIP, TNFRSF9, VPS53, CZIB, GCKR, DESI1, VCPIP1, SCRG1, TMEM209, P4HA1, CXXC4, TOX4, RAP1A,
TPD52L2, CDC37, ZFPL1, MAP1LC3B, GPLD1, NDST4, NUP214, CPLANE2, CBX6, EVI5, BBX, IFNA6, NACA4P, ZNF205-AS1, OLAH, TSHZ2, ELP6, FASN, GADD45GIP1, ARL5A, SPG11, FST, TNFSF18, ASCC1, FBL,
MCPH1, GATA4, PHAF1, RXRB, RGS20, TRIM52, YJU2B, MTR, ZNF37BP, RPS7, TUBA1B, DPH5, GOLGA1, NSFL1C, C1RL, SLCO1C1, MX2, DYSF, ATF5, DDN, HSF2, PPARGC1A, TM9SF4, ZSWIM1, GTF3C3,
SKIC3, RPS10, STAM2, AFG2B, FBXO40, TMEM238L, TF, CRY2, PKN2, FAM120A, SNIP1, CNOT8, SLC38A3, MST1L, AUP1, ARHGEF11, CLINT1, GAPDHS, ZBTB20, PMVK, P4HB, LINC03124, GSN-AS1, CD160, NAALADL1,
NF2, MRPS12, GIMAP5, HMGN5, RIN3, VPS33A, ACAD8, MEPCE, STIMATE, TOX, NR0B1, NAA35, PYGL, BRINP2, NOP53, PPARA, TM7SF2, TTTY2, ZC3H14, XPNPEP3, UBA52, ATP1A2, SMC6, TMEM53, IRX5

Down-regulated or lower (300):
ABCB6, ABCC10, ABCG4, ACVR2A, ADAM9, AEBP1, AGAP2, AKT2, ALG12, ALK, ALLC, ANK1, AP5Z1, APC2, ARHGAP11A, ARMC8, ASMT, ATP10A, BAIAP3, BBC3, BCKDK, BCL2, BMP10, BRD9, BRF1,
BUB1, C11orf71, C13ORF41, C1orf159, C1orf35, C1QL1, C1QTNF1, CACNA1I, CAMTA1, CBL, CCL7, CCN2, CD3D, CD40LG, CD5, CDC7, CDHR1, CDK5R2, CDKN2A-AS1, CDR2L, CEMIP2, CEP131, CETN1, CFAP74, CHPF2,
CHRNG, CIAPIN1, CNTN6, COG2, COL7A1, COLEC10, COX8A, CPNE6, CREB3, CREBZF, CRYGB, CSNK1G1, CYP2U1, CYP7B1, DAO, DBH, DCAF16, DCTN2, DGKZ, DLEC1, DNAAF1, DNAH9, DNAI2, DPH2, DPP4,
DRC4, DUX4L8, DYNC1I2, E2F1, EGOT, ELAVL3, ELP1, EPHA3, EPN1, EXTL3, EYA3, FAM186A, FAM234B, FAM66D, FAT1, FCAR, FER1L4, FOXN3-AS2, FOXP3, FUT3, FZR1, GALNT7, GAREM1, GCNT4, GJB3,
GJC1, GJD2, GLP1R, GLP2R, GLYAT, GP1BB, GPR176, GPR3, GPR52, GRM8, GSTCD, GUCA1B, GYS1, H3C6, H4C1, HGH1, HLA-DOB, HLA-DPB1, HSP90AB1, HTR6, IGF1R, IGF2-AS, IHH, IKZF4, IL1RAPL2,
IL36R, INA, INPP1, IQSEC3, ITGB5, JAG1, KAT8, KCNA3, KCNA5, KCNK7, KCTD17, KIFC1, KIR2DL5A, KLC2, LEFTY2, LILRA4, LIMS2, LINC02249, LMTK2, LMX1B, LOC100129648, LOC100506571, LOC157562, LOC282997, LRCH1,
LRP8, LTBP2, LUZP1, LXN, MAS1, MATN1, MATN4, MBD3, MCM10, MCM4, MEP1A, METTL9, MLH1, MMP16, MMP7, MOSPD1, MPST, MRC2, MRNIP, MTO1, MYH14, NCAPG2, NCR1, NDST2, NECTIN1,
NEIL3, NFATC2IP, NISCH, NOX1, NRF1, NTAN1, NTSR1, NYX, OR10H1, OR1A1, OR5I1, OR7E47P, OSBPL10, P3H4, PALB2, PDCL, PDLIM4, PEX1, PFKFB4, PGBD5, PHLDB1, PIK3R5, PIMREG, PKD1L1-AS1, PLEKHA5,
PMAIP1, POLD3, POLR1E, POU2F2, POU3F4, PRAMEF10, PRB4, PRDM5, PREX2, PRR16, PRY, PSMD2, PSPN, PTPN1, PXDN, QPCTL, RAB11FIP5, RAB26, RABEP2, RACGAP1, RAD51D, RAD54L2, RAPGEF1, RCE1, RHOBTB2,
RHOT2, RNF128, RPUSD2, RRM1, RRP9, S100A13, S100A4, SAMD4A, SCAF11, SCN10A, SCN1B, SDC1, SEMA6D, SETDB1, SH3BGRL3, SHC3, SI, SIX5, SLC16A8, SLC22A6, SLC34A1, SLC5A2, SLCO4A1, SLIT3, SMARCD1,
SNN, SNTA1, SQSTM1, SSH1, STAG3L4, STK25, STMN4, SYN1, TBX4, TCF3, TEAD4, TEX10, TINF2, TMC7, TMCC2, TMEM43, TMSB4Y, TNFRSF21, TNK2, TNS4, TPSAB1, TPSD1, TRAPPC9, TRIM3, TRPM3,
TUBA8, TYMS, UBE2A, UBE3C, VASH2, VAT1, VPS13D, VPS35L, VPS9D1, WNT5A, WNT7A, WRAP53, YIF1B, ZNF205, ZNF207, ZNF223, ZNF235, ZNF263, ZNF287, ZNF385D, ZNF507, ZNF536, ZNF586, ZNF764, ZNF8
